Gene set: CRCGN015_MCF10A.TP53.M_24H:K15
Species: Homo sapiens
Database: Harmonizome dataset Carcinogenome Chemical Perturbation Carcinogenicity Signatures
Description: aspirin 11.03 um perturbation at 24 h in MCF10A.TP53.M (Carcinogenome)
Set type: small molecule perturbation
Association: gene-small molecule perturbation associations by differential expression of gene following small molecule perturbation
Measurement: gene expression by L1000 assay

Increased expression (22):
- GATA3 (GATA binding protein 3)
- STK10 (serine/threonine kinase 10)
- ADAM10 (ADAM metallopeptidase domain 10)
- WFS1 (wolframin ER transmembrane glycoprotein)
- GRB10 (growth factor receptor bound protein 10)
- VAV3 (vav guanine nucleotide exchange factor 3)
- KDM5D (lysine demethylase 5D)
- EIF1AY (eukaryotic translation initiation factor 1A Y-linked)
- DDX3Y (DEAD-box helicase 3 Y-linked)
- MELK (maternal embryonic leucine zipper kinase)
- CNRIP1 (cannabinoid receptor interacting protein 1)
- SATB1 (SATB homeobox 1)
- HOXA5 (homeobox A5)
- RPS4Y1 (ribosomal protein S4 Y-linked 1)
- NFIL3 (nuclear factor, interleukin 3 regulated)
- USP9Y (ubiquitin specific peptidase 9 Y-linked)
- PKIG (cAMP-dependent protein kinase inhibitor gamma)
- RAB8B (RAB8B, member RAS oncogene family)
- RFC5 (replication factor C subunit 5)
- TNPO3 (transportin 3)
- ADRB2 (adrenoceptor beta 2)
- SLC2A10 (solute carrier family 2 member 10)

Decreased expression (55):
PRPF4 FASTKD5 DYNLT3 DERA UFM1 CCNB1 NSDHL LYPLA1 LOC124905557 SRFBP1 MAPKAPK3 GAS2 POLE3 UBA1 NUDT19 SMC1A PUDP SMN2 MRPL15 KDM5C PRPS2 CKMT2 THSD1 SLC31A2 HSDL2
HAPSTR1 CHRNA9 PNPLA4 EDNRA ARSL POU4F1 CAPN2 MTERF3 TMEM187 RLBP1 ALAD SLC31A1 CETN2 NSMAF OBI1 KLF10 TBCCD1 DENND1C LOC124906748 ACTA2 ITGB1BP2 DCHS2 GRM2 P2RY6 UBA2
PRMT3 RAD51C SLC44A1 PYROXD1 GADD45G
